Organism: Homo sapiens
Source: Harmonizome dataset NIBR DRUG-seq U2OS MoA Box Gene Expression Profiles
Set type: drug perturbation
Association: gene-drug perturbation associations by differential expression of gene following drug perturbation
Measurement: gene expression by RNA-seq

Increased expression (1389):
LPAR6, TRIP6, TKTL1, SLC3A2, RAMP3, RBBP8NL, APOBEC3B, AEN, SPHK1, EGR4, SERTAD1, ATF4, IL32, UBC, FAM110A, ATP6V0B, SQSTM1, CD63, UPP1, MYL12B, STMN4, IER2, MAFF, SNAPC1, PPP1R15A,
HLA-A, AIMP2, NEURL3, VGF, KRT18, TOMM34, RNASE7, DDIT3, PHLDA2, NFKBIE, CREB3L4, RNF181, EIF1, ATG101, EGR2, RERGL, GADD45A, CSRP1, PDRG1, PEA15, TNFRSF12A, SH2D4B, NR1D1, TERT, IGFBP1,
RELB, CLIC1, RNF39, TMBIM6, GALE, RNF114, CAMKV, CSRNP1, KLRC3, RBM4, ZNF593, GPN2, NFKB2, ENAM, PIM3, IL11, NSUN5, OSER1, PDLIM4, SDSL, GCNA, BEX2, SYP, FOSB, EIF6,
CSNK2B, NFKBIB, RPL3, LSR, HLA-B, LETM2, TRA2B, CUTA, INSC, PUF60, TAGLN3, SELENOM, SLC25A21, TRPV3, RRP12, TMEM205, YIF1A, IL23A, ZNF655, DNTTIP1, CREB5, EPHA2, ZFAND2A, AUP1, ZYX,
HGS, ARL14, TRAF1, ARFGAP1, LY6K, EMC6, EIF2B2, RBM42, EIF3D, ARL14EPL, LIN37, IL2RG, ATF3, PSMA7, TFE3, PPP1R35, CYSTM1, AVPI1, CHTOP, NOP2, ILK, ITGAM, MAP2K3, NPPB, PFN1,
RASSF1, TXNRD2, EIF5, WDR74, NISCH, ARC, SNX8, PSMB1, DDAH2, RNASEK, TXNIP, ETV4, DNAJB2, NFKB1, USP36, NAT9, FOSL1, TMEM151B, PSMD8, SCAF1, DGUOK, AP5Z1, CD300LB, GPATCH4, PRR20G,
UROD, PSMC5, PSMB7, ERCC1, UBXN1, DCAF7, VSTM1, INSL4, PXDNL, DPF2, CHGA, C6orf58, STX5, RAB32, BAG1, CIAO2B, GET4, CCDC174, POLR2G, PNPLA2, TRIM47, DAGLB, POLR3D, NR4A3, KRT7,
PPIF, TMEM198, NANS, CDC42EP1, LAMB3, NOSIP, TXNL4B, PER1, PRPF38A, SMDT1, POLR3C, RBCK1, MYL12A, SYT5, ZFAND3, UQCRFS1, NTMT1, RBM8A, TRAPPC4, RPL4, PDLIM2, MED27, ATG12, RPP25L, SRSF7,
FOS, OVCA2, PSMC2, CSNK1D, RNF115, PLD6, HLA-E, LGALS3, RIC8A, SMG9, AREG, MCL1, MED10, SETX, SNAPC2, RRP9, TMEM190, GSTP1, ARF4, PSMB2, PLA2G4C, GABARAPL1, DNAH17, WBP2, GPANK1,
PRKRIP1, DCTN5, MTCH2, ACADVL, ATG3, RASA4B, ZNF622, ZNF207, IRGM, PCID2, RYR2, TFPT, CHMP2A, UNC13D, NOP53, ATP5PB, CCT5, FXR2, ZNRD2, SMTN, MRPL58, NOL7, ERVK3-1, IL1A, NOL4,
CDPF1, VASP, PPP1R11, IMPDH2, RRAD, JMJD6, MRPL51, RELL2, RNASE1, TAGLN, WDR45, GNL1, NDUFA6, PSMD4, ARVCF, ENDOV, FLNC, BAIAP2, CIRBP, ABCC9, LYPLA2, TSG101, TIMP1, MAP1LC3B, EID2,
PSME2, DYNC1LI1, DDX5, PSMC4, SURF2, JUN, EWSR1, OVGP1, PLK3, LRRC59, WDR1, UTP4, CD274, ARPC4-TTLL3, SNAP29, BUD31, EBNA1BP2, SLC25A25, PHC2, RPS9, MRPL47, COLEC11, HPX, GOLGA7B, ACTN2,
ARRDC4, CHURC1-FNTB, PI4K2A, ORMDL2, KHDRBS3, MRPL21, MRPS18A, HHATL, DUSP2, MIMS1, NT5C, RALY, SAP30BP, ZPR1, ARFGAP2, KCNB2, DCTN2, FGF1, MPV17, PCMT1, CPLX2, IMP4, RNF5, AK2, EMC3,
PNO1, GOLT1A, PQBP1, C14orf119, SACK1G, BUD23, SPNS1, PSMB3, PSMA5, MAFK, ZNF410, POLR2C, YY1AP1, KLF10, DDA1, SCAND1, AATF, MAOA, YWHAB, GOSR2, MCFD2, DHRS11, LIMD2, SAP18, UFD1,
PSMD2, NKIRAS2, DDX27, C11orf65, MC5R, RFXANK, UTP3, FRMD6, GAL3ST1, DRC2, CTNNBL1, IP6K2, TNFAIP3, RHOC, RNF40, PFDN2, SAT2, MTCH1, ID3, RP9, TRPV2, STXBP6, TANK, SMURF1, RSRC2,
TXNDC17, TP53RK, YBX3, DNAH10, MAD2L1BP, RAB13, COX5A, PVR, GALR2, EIF3I, SERPINA6, SNW1, C19orf25, MDH2, CLCNKA, KLF15, EIF3K, ZFP30, CDO1, PPP1R1C, CLK3, ADGRA1, SIRT7, ASB1, SIRT6,
ZNHIT2, SYNE1, TNFRSF10B, YRDC, CPEB1, SCRN1, RNMT, GDAP1L1, PSMG2, FLII, RBFOX2, ANKRD54, PARD3, MPC2, ALOXE3, CD163L1, CHD4, IRF3, ANO9, CYLD, DESI2, EMD, DAPK3, C1orf50, ID1,
COL5A3, RPF1, NUDT16L1, ADRM1, EXOSC1, SCRT1, ZFYVE27, CTNNA1, EXOSC4, GLIPR1, CLTB, ABCB1, NR4A1, AKIRIN1, TAX1BP1, FAHD2B, KIFC3, MTMR14, ATP6V1D, ZNF580, FRG2C, EIF2B4, TMEM200A, ADAMTS17, STX11,
TSPYL2, PSMD9, BYSL, PSMD7, CCND2, WHR1, SCYL1, COX19, EMP3, MRPS31, GABARAPL2, GDPD5, TPM2, GDI1, MRPL37, TOLLIP, CDC37, LETMD1, PTPRH, MPP2, HCN1, PFDN5, LRCH2, EMC9, VAMP2,
ARG2, PEX16, TXNL1, CEBPB, TBCC, TNIP1, CD2BP2, OSGIN1, TADA3, C12orf42, OXLD1, DDX10, C11orf24, NBR1, ZNF697, SERPINB8, TTC9B, UBE2D3, SMOX, CCT2, PMPCB, DCUN1D5, TENM4, GMNN, NXT1,
TP53BP1, VWF, CATSPER1, ABL2, PSMB4, MRPL10, RELT, SUCLG1, SUPT4H1, NAB2, LGALS8, PTRH2, TSTD1, MAP1LC3B2, RIMS2, ANKLE2, HDAC5, AIMP1, SELENOS, PROX1, ARID3B, MFSD12, RACK1, TMEM45A, PLEC,
KIF13B, CHLSN, TCF21, C7orf57, SHC1, IFRD1, TOX4, SLC16A6, CDKN2AIP, GOLGB1, CAMK1G, GNL2, RUNDC3A, AP3B2, SAGE1, UBQLN1, MSRB2, EIF3C, PRPF6, OTUD5, RRP8, RNF10, PINLYP, LBX2, VPS25,
BAG6, TSPAN2, CRMP1, RNF24, ARPC2, IL34, ATP6V1G1, UBE2D2, MRPL40, IFFO1, GYG1, NOP16, SCAMP3, ZFP36, PLIN3, NME1, NUDC, MTX2, NDUFB8, FUBP1, TBC1D10A, PSMA2, POLR1D, VAPA, TEX10,
ZNF669, LINC02210-CRHR1, CCNH, COPS3, GCAT, EIF3H, TIPRL, AJUBA, SUGT1, DPYSL4, PHF21B, AAR2, UBE2Z, NOB1, MRPS17, TIMM9, ZNF574, RPAIN, CTNNAL1, NTNG2, ADPRHL1, CGRRF1, EIF2B5, NFYC, CNBP,
SYS1, CCDC50, MAPK8IP2, NUMB, SH2D3A, SNRPC, DDX56, MAP3K14, FAM86B2, BAK1, PPY, ZNF79, COPE, GGNBP2, NAGS, PDCD11, ZNF689, SRSF10, RAET1L, BTG3, MYC, DCP1A, BLVRB, PPP2CA, OCIAD1,
FAHD2A, ZNF844, ZMAT5, DMBT1, EGR1, MSRA, MPLKIP, CCDC86, PMF1-BGLAP, MCTS1, MUC2, NXF1, ZSCAN21, PIP4P1, HSD17B8, HLA-C, PISD, ISG20, ZNF425, RNF25, BLZF1, ZSWIM8, SFPQ, TENT5B, ZNF554,
AURKAIP1, CPNE9, MAPK10, HMGCL, EREG, RPL36AL, VCL, CYP4F11, NIFK, MMP19, KLRC2, ARPC5L, KDM6B, BRSK1, RGL2, SUPT6H, BEST4, POMP, MAGEA1, SEC14L2, TOE1, RFPL4A, YKT6, PSEN1, PTPRN,
ACHE, UBIAD1, SF3B1, NR2C2AP, HPS1, SCAMP2, SLC6A3, ACOT9, TMEM121B, NGFR, EIF2S1, CELF1, COQ9, GPSM1, RBM5, ANKHD1-EIF4EBP3, SS18L1, CFAP58, CPNE1, VTA1, LSM1, YTHDF2, COL17A1, SBNO2, ZNF256,
NSRP1, DDX39B, SLC9A9, CDK7, ATP5F1B, DLGAP4, LLPH, URB1, ZNF540, THG1L, GPKOW, GHITM, SLC30A1, CCDC181, EGFL7, GSTO1, DHX34, HIF1A, SLC39A1, XRCC1, ITPA, NRBP1, WDR73, GRINA, MRFAP1,
TINCR, PLAAT1, ZNF691, ABCE1, SURF6, TOMM40, TFG, PIK3IP1, LRWD1, RAB5IF, CYS1, PIP5K1A, SRP68, YAF2, RPN2, BBC3, MRPL32, CCDC32, TUT1, COL12A1, OGA, YPEL5, PITPNB, PANK2, SLC7A6OS,
TUFT1, PTPN7, KRT10, PELO, PRKAB2, AFTPH, ELP2, ATP6V1E1, C6orf89, CXCL8, DNAJC2, VAV1, MNAT1, RASGRF1, EIF3L, YIPF4, BFAR, SWI5, TMEM208, MRM1, HLA-F, HACD1, ZNF581, NOP58, RIMKLB,
BCL11B, CIRSR, TAFA5, MAFG, ELL, HSPBAP1, ECD, TEF, PTGS2, NOL6, RPL10L, ZSWIM5, CYTH4, RUVBL2, ZHX2, RNF113A, CWC25, GPR3, NRIP3, MRPS9, CALN1, CRY1, ATP6V0C, TNFAIP8L2-SCNM1, MRPL30,
DLST, NSMCE2, TRAF4, EIF3J, TRIML2, STK17A, SERINC3, COL11A2, GPRC5C, MED29, PRMT1, SPRED3, GOLGA2, SCN3B, COPS5, RANGAP1, PIN4, SLC25A22, MRPS30, CCNDBP1, STYXL1, NDUFB4, APLF, CERS6, TACO1,
FARSA, DELE1, TAF9, ARID4B, DSEL, TRA2A, DNPEP, MYH2, EIF1B, TAMM41, AFDN, DNAJA2, DNAH3, DUSP12, XPA, SLC6A13, WHAMM, CFAP20, SEC23B, GALK2, METTL23, ZNF547, SLC25A17, ANKRD1, E2F4,
VGLL3, SSBP1, ZNF316, EMC4, CEP95, ZNHIT6, PHLDB3, ZNF585A, MPC1, DISP3, CGGBP1, FIP1L1, C8orf76, CRABP2, CMSS1, SIK3, GTF2A2, BHLHE41, BDNF, STX4, HCCS, BICDL1, RECQL5, TRIM27, TMX2,
SLC22A1, GATAD1, TNFRSF9, PIGBOS1, CIB1, EIF3G, PER2, ULBP2, CCNB1IP1, KIAA1191, NFATC1, LTB, ZNF3, ZSCAN16, NOC4L, GGT1, ARHGEF16, PTPN1, ZNF384, RIOK3, KDM7A, LRRC37A3, SDHAF1, ABHD2, GRWD1,
XBP1, DTL, UBE2E1, RBM19, PDHB, USP11, RAB10, TJAP1, SCG2, PSMA1, GPATCH3, BAZ2A, ZNF555, FBRS, PINX1, PHF1, PPM1E, TMCO1, UBXN6, NPM1, CYP1A1, DPH2, DAND5, CYTH2, PAFAH1B1,
MOAP1, GABARAP, BCL2L12, PSMD6, ZNF787, POLL, CHMP4B, SIRT1, PSMD14, ABI2, TSC22D1, CAMK2N2, UQCRC2, MRPS18C, FURIN, UTP14A, NID1, DCAF13, CSAG3, KIF2C, FRG2, BAIAP2L1, DNTTIP2, PAWR, TMEM86A,
PARP11, MYO5B, XRCC5, NDUFA12, NOL12, SLC43A2, C12orf60, SLC66A1, PTBP1, UBALD1, PHF23, COX6A1, ATP6V0A2, ZNF317, MTMR9, HES7, NASP, HSPB8, OPTN, PPME1, CYB5R1, WDR45B, PLIN2, MAGOHB, STRN4,
CSNK2A2, CLVS1, TMEM184A, ZBED8L, DIAPH1, MITD1, CTSS, PLEK2, FNIP1, SLC16A9, SHBG, PES1, ZNF550, TTI2, MUL1, YME1L1, ETNK1, TDRP, ATIC, POLDIP3, SF3B2, CSRP2, KLC3, BRF2, ADM,
SLAMF7, CRB3, SAR1B, AP3D1, GBA2, ARL9, CBLL1, SF3A3, EXOSC10, UPF1, SDC4, CPSF3, SLC25A38, SH2D5, ZNF557, KDM4D, RHBDD2, OOEP, DGKI, SERF2, ERCC2, APOBEC3A_B, PTGES3L-AARSD1, REEP5, MRTO4,
OSBP2, NOC3L, SAE1, AFF4, ENO3, CHMP2B, OTUB1, RBM25, DCDC2C, GRSF1, SLC2A3, YJU2, NUP85, TAX1BP3, PUS1, NDUFS4, ID4, C8orf33, CNN1, TPX2, PLEKHG5, BTN2A2, MAP7, HSD17B4, RAB9A,
EIF2B3, CDV3, INPP1, CRYM, DYNLL1, SPTY2D1, TFIP11, SLC12A4, PSMA3, UBR2, TSR2, CTDSP1, LUZP1, TMEM161B, LRR1, TTLL7, CAVIN1, TBKBP1, PSMC3, PHF24, DMWD, YIPF3, XAGE5, TIMM50, RNF6,
MRPL46, FNDC3A, MAEA, FAM151B, GPATCH2, ARL8B, PMAIP1, MFGE8, RPP38, ATXN2, KDM4C, RRP15, IGBP1, BNIP1, ZNF283, UQCRC1, ARF6, CPEB4, C9orf85, TMEM11, ARHGEF2, AAAS, CHURC1, SYNGR2, DERL1,
COPA, CEBPZ, ZNF222, POLD4, TERF1, MDP1, SARNP, SLC35G2, AOX1, SUB1, RPF2, COMMD10, NAPSA, NEK9, DRAP1, OLIG2, METAP2, DXO, FAF1, SLC25A32, RBM15, MEIG1, ZSCAN26, MEF2D, PPP2CB,
TRMT5, MYH6, MTRF1L, PDLIM5, YARS2, HAP1, PARS2, CNOT10, NAF1, BTBD10, CHRNB1, ZNF433, DNAJB5, VWA5B2, FAM86B1, SLU7, CBARP, THRAP3, KPNA2, UBE2S, IFT57, NFE2L2, OGFOD1, SAP30, UNC119B,
LPXN, FBXO32, GLRX3, ZNF7, WNT9A, DCAF10, HNRNPLL, MTG2, METTL15, YPEL4, JAGN1, MYO1E, EDC3, DNMT3A, EXOSC3, IFT43, SYF2, IP6K1, COQ6, C5orf34, MRM3, EP300, KDSR, SMAGP, SPTBN1,
RNF111, SP140, ZFPM1, HDIP1, SEC11C, HOXC9, MAFA, ZKSCAN5, VPS37A, ZFR, ALKBH1, NHLRC2, EIF3M, PSMA6, COLQ, EMG1, TOR1AIP2, CD55, MTRF1, RNF31, FXYD2, CREBRF, CNOT2, ARL14EP, PIP4K2C,
ZNF568, STX3, RNASEH2A, PNRC1, IGSF11, AGO4, NFKBIA, LRRC37B, TRMU, FAM241A, ZNF16, GPATCH8, AGPAT1, DGKD, REL, FUBP3, NFIL3, WDR77, INO80B, RFPL4AL1, UBAP1, TAF13, PHF8, FBXO22, IDH3A,
NAA50, HDAC4, ETV7, METRNL, POC5, YAP1, MMADHC, ZNF579, KRT80, TNKS, ASXL2, WIPF3, CT45A8, CA2, POLR3A, ALOX12B, NEURL1, WASHC2A, DMKN, AAGAB, UBTD1, BTAF1, DHRS7B, PPP1R12C, ZNF444,
SF3B6, EEA1, CLCN7, PARP6, ARID3A, POLE3, KCTD11, RAB35, LDLR, NDUFAF3, SPOCD1, LNX1, CEP135, TARDBP, WDR75, CCAR1, ELP3, TTLL3, DRG2, SLC35H1, SLC38A1, LIN7A, INTS12, CYP4F3, AAMP,
ATG4D, ZNF350, PARP8, PLEKHM2, MAP3K9, PRKAB1, MANBAL, GOLGA4, FDX2, NPC1, GTPBP1, SLC50A1, SLC25A46, KLHL29, PYCR2, CDKL5, COPS4, N4BP3, ADGRE5, NAIF1, TERF2, PDHA1, VDAC2, GPR176, HPS5,
GFER, HDAC9, SIAH1, UNC5D, TCN2, CSTF1, SMOC2, UBE2Q1, GNL3, TIMM23, SNRPB2, NDFIP2, TAF2, ZNF582, PITHD1, FBXO8, NFXL1, ACTR8, AKAP8L, NDC80, ORC6, NIT1, DDX20, ESF1, WWP2,
PRKAR1A, RNF167, ZNF267, USP33, TRIM41, ETS1, CWC22, TRIM9, MON1B, RALB, SLC41A2, USP32, RBX1, WDR25, FLCN, NLGN3, PDE6G, SF3A1, CHIC2, GGA1, CYSRT1, CCHCR1, CLCF1, HSPA14, NUDT21,
KLF16, ZUP1, IL4I1, PRDX5, CHST8, MCTP1, EPC1, MYSM1, TRMT61B, CCNJ, MLF1, COQ10B, RNF185, MBD1, CGB2, BMP2, SMAP1, FRMD4A, ERO1B, LRRC42, DOHH, LRRC73, TRIP12, METTL18, LENG1,
TMEM225B, BET1, MRPL15, DHX16, COA6, ATP6V1H, SPOP, FRG1, NME7, GOLGA8A, UTRN, GTPBP4, RBP5, KCNN4

Decreased expression (1233):
TUBB, EIF4EBP1, HSPA8, SCD, PRDX1, RPLP0, NDUFAF8, CRYAB, HSPA1A, CCDC167, VKORC1, SDF2L1, LGALS3BP, PDLIM1, CPA4, RPS28, TRAPPC1, RRM2, TSPO, CLMB, TGM2, HAPLN1, CALR, CLPTM1L, RPLP1,
PTMA, NME1-NME2, TMEM109, MRPL14, CD81, TMEM160, SERPINH1, SDC1, TCF19, TMSB4X, DHCR7, EDN2, RBP1, LOXL1, REXO2, FADS2, STEAP3, RPS11, DAG1, P4HA2, UBAC1, ERG28, NME4, TUBA1B, FSTL1,
THY1, CISD3, NDN, TFDP1, LAYN, BIRC5, AK5, RBFA, TPM1, ATOX1, POMGNT2, METRN, PCLAF, P4HB, BMP4, VPS72, STMN1, DDIT4, ARL2, TRIM16, MRPS34, CRTAP, FXYD6-FXYD2, LSM2, FIBCD1,
PDXK, AMIGO2, RPS18, GM2A, RPL34, ASAH1, SSC4D, NTHL1, GAMT, CENPX, SUMO2, SCARA3, PLOD1, SMIM29, GSTM4, PAFAH1B3, NDRG3, NDUFB10, DNAJA1, ARL4C, JTB, CKAP4, TMED4, GAS2L1, MPRIP,
MXD3, TEDC2, PRMT2, MIMS2, RPS3, EIF4E2, DNAJB1, C19orf33, ARPC1A, SNRNP25, CXCL14, P3H4, RPL32, AHNAK2, IDH2, CST3, CENPM, SLC29A1, NRM, A1BG, S100A10, RPL31, CBX2, AP2S1, UQCC3,
LAPTM4B, PGP, GPT2, CTSB, OAZ1, KRT81, ZDHHC12, RPL41, IMPDH1, AP1S1, VOPP1, TPT1, LSM10, MRPL57, ICMT, EI24, MARCKSL1, RPS17, LSM7, LRPAP1, SLC7A5, GNAI2, TMEM37, DTYMK, RPL27A,
CERCAM, L1CAM, MMACHC, AP2M1, TPGS2, PDIA4, RPS4X, CAV1, EMC10, METTL26, RNF138, NES, GNA12, PDIA6, TBCD, MAP4K2, GSDMD, ANXA6, NF2, MUSK, DIPK1B, SPPL2A, SLC25A37, POLR3K, NREP,
F2R, INTS1, SIVA1, SRMS, RABAC1, MBOAT7, RPL18A, C1QL1, TMSB10, LY6E, KRT75, PFKM, NAA38, LRRC20, URGCP-MRPS24, PPM1F, JUND, SERPING1, CYB5A, CD320, MARVELD1, CLDN4, TMEM219, CNPY4, NEIL2,
CKLF, ANAPC11, KDELR3, RTL8C, CSK, DHCR24, OST4, NPC2, TUBG1, PHPT1, MTHFD2, RPS14, RPL18, HDLBP, CALM3, C1orf53, POTEF, PTRHD1, SSNA1, HNRNPAB, SFTPA2, ECI2, CCDC3, CTSH, TYMS,
PCBD1, RPS21, SLC38A2, NT5DC2, DGCR6L, ANXA8L1, CCND1, UBL4A, CHAC1, PTGES2, ARPC1B, SOX12, CNFN, C1QTNF2, THEM6, ERI3, ZNF32, OLFML3, SAC3D1, C12orf57, RPL23, C6orf15, IDH1, PGK1, RPL35,
MICOS13, TMEM9, BEX3, LPCAT1, PRPF19, TMEM97, TACC3, FASN, STMP1, MZT2A, RPL36, PDPN, SPARC, MYBL2, GPX8, POLR2J, COMMD9, COL4A2, CALM1, RPS19, PACSIN3, HSPE1, GPC4, GPRC5A, PHGDH,
CNPY3, UCP2, CDCA3, RTN4R, PLCXD1, MMP2, SSBP4, PROCR, CARHSP1, EIF5AL1, NIN, CTSL, KRT34, RPS10, SYTL3, TAF6, TIMP2, PLAT, LAMTOR4, MFAP2, PMEPA1, FAM20C, NEFL, TIMP3, IRS1,
CD99, QPRT, GSTK1, CALB2, S100A9, HIGD2A, ATP5MC1, TMEM106C, LPCAT4, MAP1B, NR2F6, PWWP3A, P3H3, TPI1, ITGAE, MGST3, RPS29, GINS2, RPN1, DYSF, TRMT2A, MCM3, LOC112694756, COL4A1, TNNT1,
B4GAT1, YWHAH, TRAF7, DCTPP1, LSM4, DPYSL2, APLP1, TWF2, SLC7A11, SHMT2, FDXR, MRPL34, ANP32B, MELK, RNPEP, CDA, GPC1, TSR3, TMEM14A, KIF3C, UQCR11, SYNGR1, LHPP, DPYSL3, MAN1B1,
RPS5, NEK6, RPS12, STX10, PRXL2B, HRAS, NME3, IGFBP5, ARF5, RPLP2, ERP29, AKR7A2, GSN, BEST1, CALU, MYL2, CPNE2, CCDC80, NDUFB7, HCFC1, TSPAN17, ELOB, RPS16, PLPP2, SEPHS1,
PXMP2, POLR2F, MPST, CMBL, TBCB, ANAPC5, ALDH1B1, UBE2C, NUDT8, RNF26, BRI3BP, SLC22A17, DNAJC9, SDC2, DBI, RPL22L1, SLC29A2, TXNRD1, PTPN18, CHST12, THAP11, TMSB15B, HRCT1, VDAC3, UXT,
MVB12A, CAPN2, STARD7, POLR2E, CA12, ANAPC15, SLC27A5, SMAD6, RNF187, TNNT2, UQCC2, BRD3OS, RANBP1, IMPA2, DGCR8, PSMB5, CANT1, PTK7, RTN3, TUBB4B, COX8A, NENF, GNPTAB, FUCA2, PCYT2,
ACOD1, GNB1L, MZT2B, TECR, TGFBI, TBC1D5, HSPB1, REPS1, PPDPF, BCL7C, RPL37A, NEDD8, TMED9, HSDL1, PIKFYVE, ENDOD1, TLN1, HYAL2, S100A6, B3GAT3, GALNT17, FAM114A1, ZCCHC24, SNRPN, GNPDA1,
SCARB1, HAPLN3, UBE2D4, APOL1, FEN1, CYB5R3, PARD6G, BCAT2, ARHGEF39, POFUT1, TXNDC5, ASIC1, MCRS1, LYPD6, RPS15, HNRNPA1, ITGA3, FXYD5, BRICD5, GPS1, ENO1, SLC12A9, LINC02762, HDGFL2, PSRC1,
TXN2, UBE2L6, MKNK2, TMED3, IGFBP6, EPHB6, PLCB3, ARPC5, TMA7, JMJD8, MCM6, UNC119, COL1A1, WFS1, CTSC, WWOX, PGM1, TMEM238, VPS26B, LARP6, NUP62, RPS7, EHD2, SEC61A1, RIMS3,
TKFC, CEP250, PSAT1, TXNL4A, MAP4, ZNF90, RPL30, LRIG1, WIPI2, KIAA0930, SEMA7A, NCAM1, ZNF511, HSD11B1L, GTPBP3, FHOD1, PCYOX1, NUCB1, CMTM3, SNX17, PARP1, HNRNPD, IFT22, C1orf198, APMAP,
LAMTOR2, SCRIB, KDM1A, NHP2, PIF1, AGTRAP, AHSA1, ST3GAL2, BIN1, MAT2A, KIF20A, TOMM7, DNPH1, NIPSNAP1, FOXP1, ZCCHC17, COL16A1, DENND10, SRRT, S100A4, GALK1, MVD, ERGIC1, CENPF, CLU,
CCT7, FSCN1, TUBB6, HAUS4, NUDT2, MMP24, LDHA, MTHFD1, AHNAK, EVL, ANAPC16, CTSD, STK25, MAGED1, FBLN1, PCOLCE, ACOT7, RETREG2, SLC25A1, PCIF1, FSD1, SMAD3, BRAT1, MRPS26, LMNB1,
SDR39U1, E2F1, DHRS4, NAP1L1, VPS51, SUMF2, CCDC9B, DEF8, NIBAN2, SLC1A5, PODXL, CASTOR1, FOXM1, RPS20, EPDR1, WNT5B, KNOP1, TOMM5, PRR11, SYTL1, SLC19A1, NDUFB2, RPL12, COTL1, MANEAL,
NEURL1B, PRKCSH, PINK1, EDIL3, DLL3, CLNS1A, PRR5L, RPL39, TARBP2, UQCRQ, UBE2L3, MN1, RHOBTB3, LAGE3, SMARCB1, SH3D19, DNAJC5, CARM1, KCNJ3, PGAM4, COMMD6, PLCE1, ACKR3, TACR1, COX14,
SDC3, TOP1MT, SAPCD2, SMARCD1, PKM, MESD, SREBF2, RPL8, SNUPN, MAPKAP1, CALM2, CBR1, KHK, B4GALNT1, FOXS1, MSMO1, NDUFS2, GUK1, PXMP4, COL5A1, MAGED4B, SERPINB6, SLC33A2, YIF1B, B4GALNT4,
COLGALT1, DPM3, PGRMC2, NSD2, MOB3B, GLB1, SLC27A4, MRPL12, GPX1, HINT1, DDX54, POLR2I, TPST2, GXYLT2, PDZD2, RCAN3, EIF2S3, NELFB, FKBP1A, NFIB, USP5, DCBLD2, RAB26, ACTG1, SMPDL3B,
KCNMA1, PSPH, SEPTIN11, LMBR1, PARP2, CETN2, OBSL1, NBEAL1, IRAK1, FZD2, CTSA, DECR2, SNX21, CTDSPL, KEAP1, RUSC1, TEX264, SET, SLC2A4RG, PPP2R1A, DUSP9, ADA, TMEM53, NUBP2, MBOAT2,
TSPAN5, SHMT1, SPG7, RGS19, KRTAP2-3, DTX2, ZBED11, RPS27, ARSI, PCBP2, HCFC1R1, MAPK12, RPS23, HSPA5, RPSA, CCDC85C, SOD1, TIPE1, NFE2L1, GNB1, CYTH3, GLI2, PPP1CA, BCAP31, NINJ1,
MED24, TRIM28, FBXO44, ALKBH5, IGSF9, JDP2, AIG1, POLR1A, SRSF3, SPC24, TMEM256, SNTA1, RPUSD1, STARD8, SLC25A10, SNRNP70, FAM89B, SLC29A4, NONO, RPS26, TRIM25, KAT2A, CDKN2C, ANKRD13D, KLHDC3,
SLC35D2, LAMP1, CPSF1, ROGDI, TTLL12, CCDC102A, JPT1, MOGS, BABAM2, DCBLD1, NDUFA3, CCNG1, PXDN, BABAM1, EHD3, LOXL2, CYB561, CCNQ, EHBP1L1, RPL23A, ANXA11, TRAP1, RAB7B, RPL37, CCL26,
CAMK2G, NADK, TNS3, GLRX5, URI1, IL11RA, CDK5, CSDE1, S100A11, CCBE1, CSE1L, RPL28, CTXN1, NUCKS1, SLC1A4, SH3PXD2A, FANCA, RPS24, PDE4A, RIPOR2, ANKRD11, ADORA1, C5orf46, REX1BD, TMEM161A,
ADD1, CDC25B, RTKN, RAB11FIP1, IFITM2, TCP11L1, SRPX, MMP14, CCNE1, HIRIP3, EIF4EBP2, ZC3HAV1, SERTAD4, GRN, TNNI3, CDCA4, LFNG, SNRPB, NCKIPSD, RITA1, COL6A1, LAMA5, POLRMT, CBX3, RNASEH2C,
RAD9A, ADAMTS12, ZMYM3, B4GALT5, SHISA5, SCRN2, HACL2, TIMELESS, KANK2, DYNLL2, HNRNPA3, SSR4, EBPL, ILF3, CACYBP, MFAP5, FDFT1, TPGS1, DDX3X, FBL, TOR2A, NAGA, DPP3, TBC1D24, SMARCA4,
MYDGF, DEXI, TMEM147, PSMG3, PPT1, TMEM107, CYFIP2, GAPDH, AP1M1, ALDH7A1, BACE2, POLR3H, TBC1D4, ZNF749, CDT1, CYB561A3, MIIP, TCF7L1, TECPR1, UBTF, MVP, CMTM7, EEF2, CLEC11A, PNPLA6,
FAM171A1, CDCA7L, SPATA33, ZNHIT1, RABL6, WDR18, TUBGCP3, EXT1, NCOR2, NCAPH2, CHST10, GID8, RAP2B, ZNF71, AMPH, PFKL, ST3GAL4, CYBC1, SELENON, STRA6, FIS1, ITPKA, ERBB2, FXN, LMAN2,
PRMT2IP, PPP1R14B, RPS10-NUDT3, NPLOC4, GAS6, SFRP1, MGAT5, CDIPT, MPZL1, TBC1D1, ALDH3B1, BOP1, SH3BP5, GNB5, TIMCC, PLXND1, TRMT112, MYPOP, PDIA3, ADRA1B, PRRX2, VEGFB, ARL3, CENPA, NBEAL2,
DHODH, LDLRAP1, SLC6A9, TBC1D14, ECH1, PEBP1, PBK, PPT2, PON2, MKI67, RXRA, ANKRD9, R3HCC1, RNF213, NCAPD2, RPL29, RPL39L, BOK, DHRS4L2, RPL27, ATP6V0E2, MRPL41, ALKBH7, HNRNPA0, RPL38,
EXTL3, KIF18B, CCNJL, DNASE2, VGLL4, SKI, CCDC107, RPL21, DDX41, SSH1, CENPV, C19orf53, MICOS10, SLC25A26, SRD5A3, TMEM121, RAN, ANTXR1, P3H1, DBN1, SCAP, RPS25, RIOX1, NADSYN1, EPB41L1,
PTOV1, SREBF1, KANK1, TPTEP2-CSNK1E, ARHGEF1, DKK3, C1D, MT1X, NPRL3, DGAT1, PLK1, TOMM22, CSNK1E, CLCC1, ARRB1, SLC2A11, EDARADD, TGFB2, TMEM120A, SYT17, ADGRD1, WASHC5, CLSTN1, FIBP, ALDH16A1,
PEMT, NME2, HACD3, FOLR2, KATNAL1, PPP1CC, DNAJC8, RARRES2, S100A2, SEPTIN3, SEMA3B, RIPOR1, MANBA, TGM1, RPS15A, ATP5PF, KCNG1, LRFN3, LRRC45, COMMD4, BOLA2B, MYCBP, PRR5, SPATC1L, MED25,
MPPE1, HERC2, PLCD1, SMCO4, SLC44A1, YPEL1, MTHFD2L, PRELID1, TMPO, TMEM179B, MSL1, PCBP4, TPD52, MRPL11, SH3BP4, DAZAP1, VARS2, SLC39A10, AKT2, PYCR1, IRF2BPL, CENPH, RASSF4, FAAP20, ANP32E,
EDEM2, CAMK2N1, SRSF5, LRP8, NSG1, MAB21L4, CNN3, C9orf78, PAX5, CIAO1, UQCR10, PHLDB2, SOX4, CREB3L1, AURKB, SLC48A1, FANCF, MOSPD3, C16orf95, PIP4K2B, GNAZ, JPH3, SPATA20, TMEM255B, COX7A2,
TMEM177, JMJD7-PLA2G4B, GLO1, FAM217B, KIF20B, VANGL1, PALM3, MAP3K6, CHST6, BCKDK, HADH, VSIG10, DEPP1, RAB40C, CBX1, CCDC74B, GLIPR2, HECW1, COL6A2, VASH1, CUEDC2, RNF103-CHMP3, EHMT2, TNFRSF1A, HSPBP1,
ABLIM1, C1QTNF6, CHST14, FTL, MPHOSPH9, PIDD1, ALAD, MRPL48, TK1, FRMD5, MLEC, TCFL5, SV2A, THAP7, LMO4, SHISA4, AKIP1, LTBP4, MRPL20, INSIG1, TTC3, ABHD15, GALNT2, SOX9, SPTB,
XXYLT1, RNASE3, C15orf61, IGF1R, SSR3, CROCC, ABHD10, HS1BP3, TMEM250, ZDHHC24, MORF4L1, IER3, USF2, SLC39A3, BNC2, ING5, TAF11, SCARB2, AP2A1, PRPF8, HOMER2, ZBTB45, POP5, CAPNS1, MPG,
TOR3A, NMU, NUTF2, ADD3, TBC1D9B, PRKX, F12, SPSB4, YWHAE, TSKU, RHOBTB1, SPEG, FRMD8, GALNT10, SNRPG, SNPH, VAMP3, BMP7, CCM2, CUEDC1, CACFD1, INPP5J, SH3PXD2B, NDUFA7, WDR5,
MAGI1, PHETA2, TRIM3, POC1A, PDK2, MRPL13, IER3IP1, SURF4, NOMO2, TENM2, TRAK1, DAAM2, KHDC1, CRLF1, TMSB15C, INTS11, AARD, FTH1, RGS12, PDCD5, ETV2, RTL8A, ANKRD52, DSCC1, CDK16,
CD151, HMX2, SH3RF3, GOLM1, NOD1, SERPINE1, GTF3A, CLPTM1, WNT11, AK1, ENG, AEBP1, MT2A, CCDC134, LGALS1, TRAPPC12, SH3BGRL, HSPA1B, USP25, ACTN4, MAP4K4, C19orf81, KATNB1, RSAD1, FECH,
TRABD, CDKN1C, DUSP22, GNAL, LOXL4, SCGB1D1, SLC27A1, FKBP4

Gene list: BE-79-QU25_1uM
Dose=1uM, Emetine, Translation inhibitor targeting RPS14, RPS20 (Novartis, 10219)
Link: https://pubchem.ncbi.nlm.nih.gov/compound/10219
